Organism: Homo sapiens
Source: Harmonizome dataset CMAP Signatures of Differentially Expressed Genes for Small Molecules
Set type: small molecule perturbation
Association: gene-small molecule associations by differential expression of gene following small molecule perturbation
Measurement: gene expression by microarray

Increased expression (98):
ALDOB ANO2 ARTN ASIC2 ATP11A C1QTNF1 C3 CABP1 CAMKV CARD10 CCDC87 CCL24 CD8A CEBPE CHRDL1 CLEC2B COL1A1 COLGALT2 CXXC4 DNASE1L2 DOCK3 EDA EGR4 EPB41L4B ERCC2
FGF2 FMO6P GABBR1 GNG13 GPR68 GRIA3 GYG2 GYPB H3C11 HDAC7 ICOSLG IFI27 IFI6 IGHA1 ITGAM JCAD KIF24 KIR2DL1 KRT16 LARP4B LYVE1 MAPK8IP3 MC5R MECOM MEF2D
MTMR1 MYCNOS NDUFB7 NUP88 ODAD2 OXCT2 PCDHGB6 PCDHGC3 PCNX2 PEG3 PER1 PHACTR1 PHLPP2 PLCB2 PLCH1 PLLP PMFBP1 PPP2R1B PRM1 PTK2B RAB6B RECQL5 RORC RUNX1 SAFB
SEMG2 SLC1A4 SNX29 SPTBN1 ST6GAL1 STMN2 SYCP1 SYNDIG1 TAAR5 TBXT TCF4 TFR2 THAP3 TM4SF20 TMEM259 TONSL TRAIP TSKS UBA6 UBR2 URB1 VCAN XYLB

Decreased expression (97):
- ACP3 (acid phosphatase 3)
- ADAMTS13 (ADAM metallopeptidase with thrombospondin type 1 motif 13)
- AFAP1 (actin filament associated protein 1)
- ATP6V1G2 (ATPase H+ transporting V1 subunit G2)
- BCAS1 (brain enriched myelin associated protein 1)
- BMP10 (bone morphogenetic protein 10)
- C1orf159 (chromosome 1 open reading frame 159)
- CA1 (carbonic anhydrase 1)
- CDON (cell adhesion associated, oncogene regulated)
- CFHR4 (complement factor H related 4)
- CHRM3 (cholinergic receptor muscarinic 3)
- CLCN6 (Cl-/H+ antiporter 6)
- CLGN (calmegin)
- CNGB3 (cyclic nucleotide gated channel subunit beta 3)
- CPA4 (carboxypeptidase A4)
- CYP17A1 (cytochrome P450 family 17 subfamily A member 1)
- DUSP13B (dual specificity phosphatase 13B)
- EDN1 (endothelin 1)
- EGFL7 (EGF like domain multiple 7)
- EHHADH (enoyl-CoA hydratase and 3-hydroxyacyl CoA dehydrogenase)
- EPB41L5 (erythrocyte membrane protein band 4.1 like 5)
- FAM110B (family with sequence similarity 110 member B)
- FGD1 (FYVE, RhoGEF and PH domain containing 1)
- GAST (gastrin)
- GFOD1 (Gfo/Idh/MocA-like oxidoreductase domain containing 1)
- GNA12 (G protein subunit alpha 12)
- GPR143 (G protein-coupled receptor 143)
- GPRIN2 (G protein regulated inducer of neurite outgrowth 2)
- GSTT4 (glutathione S-transferase theta 4)
- H4C4 (H4 clustered histone 4)
- HDAC11 (histone deacetylase 11)
- HYI (hydroxypyruvate isomerase (putative))
- IPO8 (importin 8)
- KCNN1 (potassium calcium-activated channel subfamily N member 1)
- KCNQ3 (potassium voltage-gated channel subfamily Q member 3)
- KHDRBS3 (KH RNA binding domain containing, signal transduction associated 3)
- KRT15 (keratin 15)
- LAMP3 (lysosome associated membrane protein 3)
- LMTK2 (lemur tail kinase 2)
- LRRC15 (leucine rich repeat containing 15)
- MACF1 (microtubule actin crosslinking factor 1)
- MFSD6 (major facilitator superfamily domain containing 6)
- MRPS18C (mitochondrial ribosomal protein S18C)
- NES (nestin)
- NIPSNAP3B (nipsnap homolog 3B)
- NME5 (NME/NM23 family member 5)
- NOTCH4 (notch receptor 4)
- NSUN6 (NOP2/Sun RNA methyltransferase 6)
- OPA3 (outer mitochondrial membrane lipid metabolism regulator OPA3)
- PAX9 (paired box 9)
- PLAC4 (placenta associated 4)
- PLEKHO2 (pleckstrin homology domain containing O2)
- PLSCR4 (phospholipid scramblase 4)
- PREX2 (phosphatidylinositol-3,4,5-trisphosphate dependent Rac exchange factor 2)
- PTPRM (protein tyrosine phosphatase receptor type M)
- RAB3D (RAB3D, member RAS oncogene family)
- RAB40C (RAB40C, member RAS oncogene family)
- RALGPS2 (Ral GEF with PH domain and SH3 binding motif 2)
- RFXAP (regulatory factor X associated protein)
- RIBC2 (RIB43A domain with coiled-coils 2)
- RND1 (Rho family GTPase 1)
- RNF125 (ring finger protein 125)
- RRAGB (Ras related GTP binding B)
- SAG (S-antigen visual arrestin)
- SCGB2A2 (secretoglobin family 2A member 2)
- SEMA6D (semaphorin 6D)
- SLC10A1 (solute carrier family 10 member 1)
- SLC16A4 (solute carrier family 16 member 4)
- SLC2A9 (solute carrier family 2 member 9)
- SLC7A2 (solute carrier family 7 member 2)
- SLC7A9 (solute carrier family 7 member 9)
- SLN (sarcolipin)
- SMPD2 (sphingomyelin phosphodiesterase 2)
- SNTA1 (syntrophin alpha 1)
- SPRR1B (small proline rich protein 1B)
- SPRY1 (sprouty RTK signaling antagonist 1)
- SYNC (syncoilin, intermediate filament protein)
- TBX3 (T-box transcription factor 3)
- TG (thyroglobulin)
- TM4SF5 (transmembrane 4 L six family member 5)
- TNKS2 (tankyrase 2)
- TRIM68 (tripartite motif containing 68)
- TSPAN9 (tetraspanin 9)
- VASH2 (vasohibin 2)
- VCPIP1 (valosin containing protein interacting protein 1)
- VEGFC (vascular endothelial growth factor C)
- VIM (vimentin)
- VPS50 (VPS50 subunit of EARP/GARPII complex)
- WDR62 (WD repeat domain 62)
- YIF1B (Yip1 interacting factor homolog B, membrane trafficking protein)
- ZFP37 (ZFP37 zinc finger protein)
- ZIC3 (Zic family zinc finger 3)
- ZNF41 (zinc finger protein 41)
- ZNF506 (zinc finger protein 506)
- ZNF532 (zinc finger protein 532)
- ZNF652 (zinc finger protein 652)
- ZSWIM1 (zinc finger SWIM-type containing 1)

Set: proglumide-3972
